Organism: Homo sapiens
Source: Harmonizome dataset CM4AI KOLF21J CRISPRi Gene Perturbation Atlas
Set type: gene perturbation
Association: gene-gene perturbation associations by differential expression of gene A following perturbation of gene B
Measurement: gene expression by RNA-seq

Increased expression (232):
GPR68, FAM90A1, NNMT, OXTR, ATP6V0D2, SUSD2, ZNF534, LRRC43, POTEF, CARD16, ARSF, CACNG2, CD177, ZNF257, ALPK2, C11orf16, CLEC4C, SLCO1C1, TBX22, ENTHD1, HBD, ARR3, CLEC2A, ASCL1, LCNL1,
TP63, SIGLEC11, C20orf204, TMEM81, TBX15, MUC5B, MYBPC3, UCN, FAM180B, MS4A4E, ROBO4, CYP2E1, SPINK4, DGAT2L6, AKR1C4, UCP1, RPLP1, NMUR1, TSHZ1, MYO1G, PTGS1, PRDM12, PRDM13, WNT8B, S100A2,
COPZ2, MLNR, OR2AJ1, CXCL2, RFPL2, GFI1, MYOM2, PBOV1, ABCA6, TBC1D3I, EIF2S3B, ERVW-1, MCHR1, MCHR2, DPP3, FRG2C, CYP2C9, MYEOV, ZC3H11C, C15orf62, IRAG2, PRR20G, SRARP, MCTS2, PEAK3,
AKR1C8, CFAP276, MAJIN, CBY2, GARIN1A, GGTA1, CCDC9B, RNF186, GDF6, DAO, OR7C1, ERVFRD-1, ZNF99, MCEMP1, GUCA1C, COX4I2, TMPRSS11F, FAM90A26, FOLR1, ACTA1, CATSPER3, OOSP1, C7, ARMS2, SLC9A4,
RNF113B, SLC45A2, MYH13, SCRT1, CACNA1S, NPIPB9, CST11, TDO2, CCDC179, PTGIR, CTAGE9, CLRN2, TBX1, AQP9, AICDA, THTPA, S100A14, CRYBA1, CST1, CERS3, MR1, CYSLTR1, EBF3, ANKRD55, NT5C1B,
ERMN, SAMD9, CHRNA6, PCDHGA3, CGB7, COMP, RANBP3L, TEKT5, GTF3C1, SPINK9, FAM177B, PLET1, CALHM1, OLFML1, WFDC6, CYP26B1, HRCT1, KLHL41, KLF2, LRRK2, OR8H1, NWD2, SNAI2, IHH, GRAPL,
PRRX1, MT1M, CDK2AP2, CD22, ADAM21, DNAJB7, FCAR, SPNS3, DMTN, ADGRD1, PRSS55, CYP4A22, CTSF, ELANE, BCL2A1, ITGAL, STAP1, SLC6A20, KRTAP5-7, CFP, SLC18A3, SERPINB2, TEX36, COA6, SOBP,
HSF1, CTSK, EPHA2, PARM1, LZTFL1, CR1, AMH, HEXA, PARP10, ZNF551, TNFSF13, BCL7A, CTDP1, CASP6, ZNF101, NME4, TMEM132E, C15orf61, TIGD3, SLC23A3, PCDHGB2, SPIDR, SAMD8, ZNF628, ZNF664,
SMIM43, MINAR2, CDHR3, AQP5, EID1, HSPA12B, TSPAN13, HACD4, CFAP45, RPL28, SMTNL1, IRGQ, WRAP53, PDCD11, SPICP3, ORC1, FNDC3A, SYPL1, MAST3, RAPGEF6, SDC1, LIPG, C9orf78, OTULIN, ZNF506,
A2M, GPBP1L1, MARCKSL1, NRK, TSEN54, RPLP0, SAP30BP

Decreased expression (114):
- HCK (HCK proto-oncogene, Src family tyrosine kinase)
- PFKFB1 (6-phosphofructo-2-kinase/fructose-2,6-biphosphatase 1)
- OPN1SW (opsin 1, short wave sensitive)
- PNLIPRP2 (pancreatic lipase related protein 2 (gene/pseudogene))
- EIF3CL (eukaryotic translation initiation factor 3 subunit C like)
- SLC67A1 (solute carrier family 67 member 1)
- CHODL (chondrolectin)
- ROM1 (retinal outer segment membrane protein 1)
- ALOX15 (arachidonate 15-lipoxygenase)
- HPX (hemopexin)
- DNAAF1 (dynein axonemal assembly factor 1)
- DNAJC5G (DnaJ heat shock protein family (Hsp40) member C5 gamma)
- PRDM7 (PR/SET domain 7)
- ATAT1 (alpha tubulin acetyltransferase 1)
- POMC (proopiomelanocortin)
- KPNA3 (karyopherin subunit alpha 3)
- GREM1 (gremlin 1, DAN family BMP antagonist)
- CAPN14 (calpain 14)
- TMOD4 (tropomodulin 4)
- GRIN3A (glutamate ionotropic receptor NMDA type subunit 3A)
- SH2D7 (SH2 domain containing 7)
- CA5A (carbonic anhydrase 5A)
- ADGRL4 (adhesion G protein-coupled receptor L4)
- SAXO4 (stabilizer of axonemal microtubules 4)
- ZNF750 (zinc finger protein 750)
- RTL5 (retrotransposon Gag like 5)
- FCGRT (Fc gamma receptor and transporter)
- DIO1 (iodothyronine deiodinase 1)
- CD160 (CD160 molecule)
- SERTM1 (serine rich and transmembrane domain containing 1)
- KCNMB1 (potassium calcium-activated channel subfamily M regulatory beta subunit 1)
- SPAG9 (sperm associated antigen 9)
- CNNM1 (cyclin and CBS domain divalent metal cation transport mediator 1)
- USP2 (ubiquitin specific peptidase 2)
- DCAF1 (DDB1 and CUL4 associated factor 1)
- FNDC11 (fibronectin type III domain containing 11)
- TAB1 (TGF-beta activated kinase 1 (MAP3K7) binding protein 1)
- CPXM1 (carboxypeptidase X, M14 family member 1)
- CACNA1G (calcium voltage-gated channel subunit alpha1 G)
- SIMC1 (SUMO interacting motifs containing 1)
- LRRC7 (leucine rich repeat containing 7)
- CRB2 (crumbs cell polarity complex component 2)
- ZNF383 (zinc finger protein 383)
- LGR4 (leucine rich repeat containing G protein-coupled receptor 4)
- SLC35A5 (solute carrier family 35 member A5)
- FAHD1 (FAH domain containing oxaloacetate decarboxylase 1)
- OGG1 (8-oxoguanine DNA glycosylase)
- TAC3 (tachykinin precursor 3)
- CAMK2D (calcium/calmodulin dependent protein kinase II delta)
- CNTD1 (cyclin N-terminal domain containing 1)
- NGEF (neuronal guanine nucleotide exchange factor)
- CSMD3 (CUB and Sushi multiple domains 3)
- C1R (complement C1r)
- ZNF792 (zinc finger protein 792)
- CYP2A13 (cytochrome P450 family 2 subfamily A member 13)
- IGSF1 (immunoglobulin superfamily member 1)
- SETD1A (SET domain containing 1A, histone lysine methyltransferase)
- PKD2L2 (polycystin 2 like 2, transient receptor potential cation channel)
- WDR18 (WD repeat domain 18)
- HSPA13 (heat shock protein family A (Hsp70) member 13)
- JMJD6 (jumonji domain containing 6, arginine demethylase and lysine hydroxylase)
- ZDHHC3 (zDHHC palmitoyltransferase 3)
- ZNF613 (zinc finger protein 613)
- EXTL3 (exostosin like glycosyltransferase 3)
- TMSB15B (thymosin beta 15B)
- PAM (peptidylglycine alpha-amidating monooxygenase)
- RGPD2 (RANBP2 like and GRIP domain containing 2)
- SHISAL2A (shisa like 2A)
- PZP (PZP alpha-2-macroglobulin like)
- MYL3 (myosin light chain 3)
- MDFI (MyoD family inhibitor)
- COMMD4 (COMM domain containing 4)
- ARL11 (ARF like GTPase 11)
- CPO (carboxypeptidase O)
- RUMY3 (RUMY family member 3)
- XK (X-linked Kx blood group antigen, Kell and VPS13A binding protein)
- HLA-DQB1 (major histocompatibility complex, class II, DQ beta 1)
- ALG14 (ALG14 UDP-N-acetylglucosaminyltransferase subunit)
- EMILIN2 (elastin microfibril interfacer 2)
- DRC3 (dynein regulatory complex subunit 3)
- HSP90B1 (heat shock protein 90 beta family member 1)
- FASTKD1 (FASTK mitochondrial RNA regulator 1)
- SGF29 (SAGA complex associated factor 29)
- IRF2BP2 (interferon regulatory factor 2 binding protein 2)
- SNIP1 (Smad nuclear interacting protein 1)
- XRN2 (5'-3' exoribonuclease 2)
- PLCB1 (phospholipase C beta 1)
- LINGO3 (leucine rich repeat and Ig domain containing 3)
- ZNF283 (zinc finger protein 283)
- VGLL4 (vestigial like family member 4)
- BCL2 (BCL2 apoptosis regulator)
- CIRSR (corepressor of RBPJ and splicing regulator)
- HIF3A (hypoxia inducible factor 3 subunit alpha)
- RETREG1 (reticulophagy regulator 1)
- LOC124902694 (uncharacterized LOC124902694)
- SLC25A10 (solute carrier family 25 member 10)
- UHRF1 (ubiquitin like with PHD and ring finger domains 1)
- KCTD9 (potassium channel tetramerization domain containing 9)
- INVS (inversin)
- DOK4 (docking protein 4)
- GCH1 (GTP cyclohydrolase 1)
- TNFRSF13C (TNF receptor superfamily member 13C)
- TLN2 (talin 2)
- CYFIP1 (cytoplasmic FMR1 interacting protein 1)
- STK35 (serine/threonine kinase 35)
- UBE2R2 (ubiquitin conjugating enzyme E2 R2)
- PACS1 (phosphofurin acidic cluster sorting protein 1)
- PDZD7 (PDZ domain containing 7)
- KIAA0408 (KIAA0408)
- PTRH1 (peptidyl-tRNA hydrolase 1 homolog)
- MMRN2 (multimerin 2)
- ARL1 (ARF like GTPase 1)
- COPA (coat protein complex I subunit alpha)
- SLC33A1 (solute carrier family 33 member 1)

Gene set: ELL2
elongation factor, RNA polymerase II, 2.  (NCBI Entrez Gene Database, 22936)
